Set: BRD-K04534322_-666_A375_6.0_h_10.0_um
Species: Homo sapiens
Database: Harmonizome dataset LINCS L1000 CMAP Signatures of Differentially Expressed Genes for Small Molecules
Set type: small molecule perturbation
Association: gene-small molecule associations by differential expression of gene following small molecule perturbation
Measurement: gene expression by L1000 assay

Increased expression (82):
- 1060P11.3
- AARS1 (alanyl-tRNA synthetase 1)
- ARHGEF2 (Rho/Rac guanine nucleotide exchange factor 2)
- ASNS (asparagine synthetase (glutamine-hydrolyzing))
- ATF4 (activating transcription factor 4)
- ATF6 (activating transcription factor 6)
- BCAT1 (branched chain amino acid transaminase 1)
- BTG1 (BTG anti-proliferation factor 1)
- CARS1 (cysteinyl-tRNA synthetase 1)
- CBS (cystathionine beta-synthase)
- CCNG2 (cyclin G2)
- CCPG1 (cell cycle progression 1)
- CCR7 (C-C motif chemokine receptor 7)
- CD55 (CD55 molecule (Cromer blood group))
- CEBPG (CCAAT enhancer binding protein gamma)
- CELF2 (CUGBP Elav-like family member 2)
- CGRRF1 (cell growth regulator with ring finger domain 1)
- CHIC2 (cysteine rich hydrophobic domain 2)
- CLIC4 (CLIC family member 4)
- COPA (coat protein complex I subunit alpha)
- CREM (cAMP responsive element modulator)
- CTH (cystathionine gamma-lyase)
- DDIT3 (DNA damage inducible transcript 3)
- DDIT4 (DNA damage inducible transcript 4)
- DNAJB9 (DnaJ heat shock protein family (Hsp40) member B9)
- EPRS1 (glutamyl-prolyl-tRNA synthetase 1)
- FHL2 (four and a half LIM domains 2)
- GADD45A (growth arrest and DNA damage inducible alpha)
- GADD45B (growth arrest and DNA damage inducible beta)
- GARS1 (glycyl-tRNA synthetase 1)
- GDF15 (growth differentiation factor 15)
- GFPT1 (glutamine--fructose-6-phosphate transaminase 1)
- GK (glycerol kinase)
- GK3 (glycerol kinase 3)
- GNA13 (G protein subunit alpha 13)
- GRB10 (growth factor receptor bound protein 10)
- H1-2 (H1.2 linker histone, cluster member)
- H2AC6 (H2A clustered histone 6)
- H2BC12 (H2B clustered histone 12)
- HAX1 (HCLS1 associated protein X-1)
- HERPUD1 (homocysteine inducible ER protein with ubiquitin like domain 1)
- HMOX1 (heme oxygenase 1)
- IFRD1 (interferon related developmental regulator 1)
- IGHD (immunoglobulin heavy constant delta)
- INHBE (inhibin subunit beta E)
- INSIG1 (insulin induced gene 1)
- MARS1 (methionyl-tRNA synthetase 1)
- MCL1 (MCL1 apoptosis regulator, BCL2 family member)
- MOCOS (molybdenum cofactor sulfurase)
- MT1E (metallothionein 1E)
- MT1F (metallothionein 1F)
- MT1X (metallothionein 1X)
- MTHFD2 (methylenetetrahydrofolate dehydrogenase (NADP+ dependent) 2, methenyltetrahydrofolate cyclohydrolase)
- MYC (MYC proto-oncogene, bHLH transcription factor)
- NCF2 (neutrophil cytosolic factor 2)
- NFIL3 (nuclear factor, interleukin 3 regulated)
- NUPR1 (nuclear protein 1, transcriptional regulator)
- PCK2 (phosphoenolpyruvate carboxykinase 2, mitochondrial)
- PHGDH (phosphoglycerate dehydrogenase)
- PHLDA1 (pleckstrin homology like domain family A member 1)
- PMAIP1 (phorbol-12-myristate-13-acetate-induced protein 1)
- PPP1R15A (protein phosphatase 1 regulatory subunit 15A)
- PSAT1 (phosphoserine aminotransferase 1)
- PYCR1 (pyrroline-5-carboxylate reductase 1)
- RNASE4 (ribonuclease A family member 4)
- SARS1 (seryl-tRNA synthetase 1)
- SHMT2 (serine hydroxymethyltransferase 2)
- SLC1A4 (solute carrier family 1 member 4)
- SLC38A1 (solute carrier family 38 member 1)
- SLC3A2 (solute carrier family 3 member 2)
- SLC7A11 (solute carrier family 7 member 11)
- STC2 (stanniocalcin 2)
- TARS1 (threonyl-tRNA synthetase 1)
- TRIB3 (tribbles pseudokinase 3)
- TXNIP (thioredoxin interacting protein)
- TXNRD1 (thioredoxin reductase 1)
- UPP1 (uridine phosphorylase 1)
- VEGFA (vascular endothelial growth factor A)
- WARS1 (tryptophanyl-tRNA synthetase 1)
- XBP1 (X-box binding protein 1)
- XPOT (exportin for tRNA)
- YARS1 (tyrosyl-tRNA synthetase 1)

Decreased expression (27):
ADGRL1 ATF5 AURKA CADPS2 CCNE2 CCNF COL5A2 CTSO CTSV DKK1 FGFR2 FZD7 GABRE GLIPR1 HOXC6 KRT19 MAF MAFB MYRF NID1 NME4 NRIP1 PDZK1 S100A10 SPARC
STAT1 WNT5A
